Organism: Homo sapiens
Source: Harmonizome dataset Tahoe Therapeutics Tahoe 100M Perturbation Atlas
Set type: drug perturbation
Association: gene-drug perturbation associations by differential expression of gene following drug perturbation
Measurement: gene expression by RNA-seq

Increased expression (100):
MEF2A, MTSS1, TGM2, NRIP1, ABTB2, LAMA5, SMAD3, GPRC5A, DSCAM, H1-0, NAV2, KMT2E, DHRS3, BHLHE40, ESYT2, GOLGA4, FNIP1, SCD, CDKN2A, ITCH, SEPTIN9, SLCO4A1, OGA, CBFA2T2, EFHD2,
ITGA3, KIF16B, EPHA2, PPFIBP1, KIAA1217, SQLE, IRAK2, ZBTB43, LYST, RPS6KA3, ANO6, FTH1, CEMIP, MBNL2, STAT3, AKAP9, NCOR2, PLEC, ARRDC3, CALU, RNF145, BARX2, NDRG1, MYOF, ANKRD10,
SLK, APLP2, SRP54, CAMK2D, ADAM19, TTC3, CLIP2, SLC5A3, ANGPTL4, EIF1, FOXO3, EPS8, SPIRE1, ADM, RAB6A, MEGF6, SEMA4B, ECPAS, GPRC5B, SUCO, LIFR, SDC4, POLR2A, ITGA5, PTPN1,
CPEB2, KIF1B, COPA, UBE2H, ITPR3, OGT, DHX34, LOC112694756, PTK2, DENND4C, ITGAV, SLC2A1, BLCAP, GOLPH3, ANKRD17, MT1X, PLPP1, ANKH, SRRM2, ARHGAP21, KDM2A, OSBPL6, TOP1, NKTR, RPL3

Decreased expression (100):
- CD55 (CD55 molecule (Cromer blood group))
- IL1RAPL1 (interleukin 1 receptor accessory protein like 1)
- TIMP3 (TIMP metallopeptidase inhibitor 3)
- DPYD (dihydropyrimidine dehydrogenase)
- SULF1 (sulfatase 1)
- PDE4D (phosphodiesterase 4D)
- FLNB (filamin B)
- LMO7 (LIM domain 7)
- SLC35F3 (solute carrier family 35 member F3)
- ZC3HAV1 (zinc finger CCCH-type containing, antiviral 1)
- PHLDB2 (pleckstrin homology like domain family B member 2)
- PDLIM5 (PDZ and LIM domain 5)
- RIGI (RNA sensor RIG-I)
- MECOM (MDS1 and EVI1 complex locus)
- RASAL2 (RAS protein activator like 2)
- AHNAK (AHNAK nucleoprotein)
- ALCAM (activated leukocyte cell adhesion molecule)
- SAMD9 (sterile alpha motif domain containing 9)
- HSPA5 (heat shock protein family A (Hsp70) member 5)
- FN1 (fibronectin 1)
- KCNMA1 (potassium calcium-activated channel subfamily M alpha 1)
- ADAMTS6 (ADAM metallopeptidase with thrombospondin type 1 motif 6)
- POTEF (POTE ankyrin domain family member F)
- CDK6 (cyclin dependent kinase 6)
- RABGAP1L (RAB GTPase activating protein 1 like)
- HMGA2 (high mobility group AT-hook 2)
- PALM2AKAP2 (PALM2 and AKAP2 fusion)
- ANO1 (anoctamin 1)
- MACF1 (microtubule actin crosslinking factor 1)
- CAV1 (caveolin 1)
- HIVEP3 (HIVEP zinc finger 3)
- SMYD3 (SET and MYND domain containing 3)
- PALLD (palladin, cytoskeletal associated protein)
- GBE1 (1,4-alpha-glucan branching enzyme 1)
- MYO10 (myosin X)
- ITGA6 (integrin subunit alpha 6)
- TRIO (trio Rho guanine nucleotide exchange factor)
- PSD3 (pleckstrin and Sec7 domain containing 3)
- FOXP1 (forkhead box P1)
- FUT8 (fucosyltransferase 8)
- RAD51B (RAD51 paralog B)
- FRMD4B (FERM domain containing 4B)
- YWHAB (tyrosine 3-monooxygenase/tryptophan 5-monooxygenase activation protein beta)
- CDH11 (cadherin 11)
- ASPH (aspartate beta-hydroxylase)
- HSP90AA1 (heat shock protein 90 alpha family class A member 1)
- INTS6 (integrator complex subunit 6)
- MAML2 (mastermind like transcriptional coactivator 2)
- EFNA5 (ephrin A5)
- ZMYND8 (zinc finger MYND-type containing 8)
- DST (dystonin)
- EIF4G3 (eukaryotic translation initiation factor 4 gamma 3)
- UTRN (utrophin)
- ABI3BP (ABI family member 3 binding protein)
- SOX5 (SRY-box transcription factor 5)
- PRSS23 (serine protease 23)
- DDX60 (DExD/H-box helicase 60)
- KLF5 (KLF transcription factor 5)
- ZSWIM6 (zinc finger SWIM-type containing 6)
- HNRNPA2B1 (heterogeneous nuclear ribonucleoprotein A2/B1)
- DIAPH3 (diaphanous related formin 3)
- THSD4 (thrombospondin type 1 domain containing 4)
- MBOAT2 (membrane bound glycerophospholipid O-acyltransferase 2)
- HSP90B1 (heat shock protein 90 beta family member 1)
- IFIT2 (interferon induced protein with tetratricopeptide repeats 2)
- RPS21 (ribosomal protein S21)
- ATP1B1 (ATPase Na+/K+ transporting subunit beta 1)
- DGKH (diacylglycerol kinase eta)
- TXNRD1 (thioredoxin reductase 1)
- C4BPB (complement component 4 binding protein beta)
- CRACDL (CRACD like)
- ITGBL1 (integrin subunit beta like 1)
- CENPF (centromere protein F)
- LAMC2 (laminin subunit gamma 2)
- F3 (coagulation factor III, tissue factor)
- DSG2 (desmoglein 2)
- EXOC4 (exocyst complex component 4)
- NRG1 (neuregulin 1)
- CSMD2 (CUB and Sushi multiple domains 2)
- BRIP1 (BRCA1 interacting DNA helicase 1)
- DKK1 (dickkopf Wnt signaling pathway inhibitor 1)
- MAP4K4 (mitogen-activated protein kinase kinase kinase kinase 4)
- ACTG1 (actin gamma 1)
- PRKDC (protein kinase, DNA-activated, catalytic subunit)
- RPS24 (ribosomal protein S24)
- HERC4 (HECT and RLD domain containing E3 ubiquitin protein ligase 4)
- PLS3 (plastin 3)
- ANLN (anillin, actin binding protein)
- INPP4B (inositol polyphosphate-4-phosphatase type II B)
- MKI67 (marker of proliferation Ki-67)
- AFG2A (AAA ATPase AFG2A)
- ADGRL2 (adhesion G protein-coupled receptor L2)
- ZEB1 (zinc finger E-box binding homeobox 1)
- ACTN4 (actinin alpha 4)
- MTAP (methylthioadenosine phosphorylase)
- TPX2 (TPX2 microtubule nucleation factor)
- HDAC9 (histone deacetylase 9)
- IFIT3 (interferon induced protein with tetratricopeptide repeats 3)
- STAT1 (signal transducer and activator of transcription 1)
- SEMA5A (semaphorin 5A)

Gene list: Capivasertib_Hs 766T
Capivasertib perturbation in Hs 766T cell line (Tahoe Therapeutics)
